NRL DEFICIENCY MOUSE GSE8972 CREEDSID GENE 656 UP
Mus musculus (genes given as human orthologs), ChEA3 benchmark signatures

Content: genes that go up after a single transcription factor is knocked out, knocked down or overexpressed (GEO study)

Genes (216):
ACAA2 ACTB ACTG1 ACYP1 ADCY2 AGPAT5 AKIRIN2 ALAD ALDH1A1 ALDOA AMMECR1L ANAPC11 ANP32A ANP32B APP ATOH7 ATP6V1G1 AZIN1 BANF1 BEX4 BIRC5 BSG BTF3 C12orf57 CALB2
CALM1 CALM3 CDH2 CDK1 CFL1 CKS2 CNN3 COA3 COL4A1 COL4A2 COPS6 COX7A2 CRYAA CRYBA1 CRYGC CRYGS CYB5A EEF1A1 EEF1A2 EEF2 EID1 EIF3C EIF4A2 ELOB ERH
EZH2 FAM162A FKBP4 GABARAP GAP43 GAPDH GDI2 GLRX3 GNB3 GNG3 GNG5 H1-0 H1-10 H1-2 H19 H2AC6 H2AX H3-3B HK1 HMGB1 HMGCS1 HMGN1 HNRNPA2B1 HNRNPD HNRNPL
HSP90AA1 HSP90B1 HSPA5 HSPH1 ID2 INA ITGB1 KDM6A KIF11 LAPTM4A LAPTM4B LDHA LMNB1 MAB21L2 MAPT MARCKSL1 MATR3 MCM3 MORF4L1 MRPL24 MYB NDUFC1 NNAT NONO NOP10
NREP NUTF2 OPN1SW OXCT1 PABPC1 PAIP2 PARK7 PARP2 PAX6 PCBP1 PCBP2 PCBP4 PCNA PFKL PGAM1 PGK1 PIGQ PLK4 PNP POLA1 PPIA PPP4C PRC1 PRMT1 PRNP
PRPF19 PSIP1 PTMA PTP4A1 PTTG1 RAB18 RACK1 RAN RANBP1 RBBP4 RBM17 RDX RND2 RPL10 RPL13A RPL21 RPL22L1 RPL23A RPL27A RPL3 RPL37 RPL37A RPL5 RPL6 RPL7
RPLP1 RPS10 RPS15A RPS17 RPS2 RPS24 RPS26 RPS3 RPS4X RPS6 RPS7 RTN1 RTN3 SEC11A SEMA4D SERPINH1 SKP1 SLC25A4 SMC4 SNRPA SNX3 SOX11 SOX2 SOX4 SP1
SPOP SPTSSA SRSF6 SSR1 STMN1 STMN2 STMN4 TFAP2B TFAP2C TIA1 TMCO1 TMEM230 TMSB10 TMSB4X TMX1 TOMM7 TOP1 TPI1 TPT1 TRIM37 TSC22D1 TSPYL4 TUBA1A TUBA1B UBB
UBC UBE2N UBL5 UCHL1 UQCRB USP1 VBP1 WDR82 WSB1 XIST XPR1 YWHAG YWHAH YWHAQ ZFP36L1 ZFP36L2
